Gene list: CRCGN011_HEPG2_24H:L16
Species: Homo sapiens
Database: Harmonizome dataset Carcinogenome Chemical Perturbation Carcinogenicity Signatures
Description: 4-nitro-o-phenylenediamine 5.0 um perturbation at 24 h in HEPG2 (Carcinogenome)
Set type: small molecule perturbation
Association: gene-small molecule perturbation associations by differential expression of gene following small molecule perturbation
Measurement: gene expression by L1000 assay

Increased expression (82):
- MYLK (myosin light chain kinase)
- PEX11A (peroxisomal biogenesis factor 11 alpha)
- HERC6 (HECT and RLD domain containing E3 ubiquitin protein ligase family member 6)
- CXCL2 (C-X-C motif chemokine ligand 2)
- STIMATE (STIM activating enhancer)
- CSK (C-terminal Src kinase)
- ADGRE5 (adhesion G protein-coupled receptor E5)
- SNAP25 (synaptosome associated protein 25)
- TXNRD1 (thioredoxin reductase 1)
- UGDH (UDP-glucose 6-dehydrogenase)
- SLC75A1 (solute carrier family 75 member 1)
- TLR4 (toll like receptor 4)
- CYCS (cytochrome c, somatic)
- P4HTM (prolyl 4-hydroxylase, transmembrane)
- NUDT9 (nudix hydrolase 9)
- PPARG (peroxisome proliferator activated receptor gamma)
- GATA3 (GATA binding protein 3)
- ABHD4 (abhydrolase domain containing 4, N-acyl phospholipase B)
- NOSIP (nitric oxide synthase interacting protein)
- ABCB6 (ATP binding cassette subfamily B member 6 (LAN blood group))
- TIAM1 (TIAM Rac1 associated GEF 1)
- CHN1 (chimerin 1)
- NMU (neuromedin U)
- LRRTM2 (leucine rich repeat transmembrane neuronal 2)
- SNAP91 (synaptosome associated protein 91)
- DENND2D (DENN domain containing 2D)
- RNFT2 (ring finger protein, transmembrane 2)
- TARS2 (threonyl-tRNA synthetase 2, mitochondrial)
- AMDHD2 (amidohydrolase domain containing 2)
- TIMP4 (TIMP metallopeptidase inhibitor 4)
- TNFRSF1B (TNF receptor superfamily member 1B)
- LRRN3 (leucine rich repeat neuronal 3)
- JADE2 (jade family PHD finger 2)
- HIGD1B (HIG1 hypoxia inducible domain family member 1B)
- SLC1A4 (solute carrier family 1 member 4)
- LCN2 (lipocalin 2)
- DACH1 (dachshund family transcription factor 1)
- SIGIRR (single Ig and TIR domain containing)
- GAP43 (growth associated protein 43)
- POLR1D (RNA polymerase I and III subunit D)
- TEX10 (testis expressed 10)
- CCNF (cyclin F)
- SLC25A46 (solute carrier family 25 member 46)
- TRIM13 (tripartite motif containing 13)
- SQSTM1 (sequestosome 1)
- ATP6V1G2 (ATPase H+ transporting V1 subunit G2)
- TH (tyrosine hydroxylase)
- PLPPR4 (phospholipid phosphatase related 4)
- KDM4D (lysine demethylase 4D)
- MRPS22 (mitochondrial ribosomal protein S22)
- GPATCH3 (G-patch domain containing 3)
- TLR7 (toll like receptor 7)
- GRIK1 (glutamate ionotropic receptor kainate type subunit 1)
- STMN2 (stathmin 2)
- VPS33A (VPS33A core subunit of CORVET and HOPS complexes)
- APH1B (aph-1B gamma-secretase subunit)
- CEBPZ (CCAAT enhancer binding protein zeta)
- KEAP1 (kelch like ECH associated protein 1)
- TUFM (Tu translation elongation factor, mitochondrial)
- STAC (SH3 and cysteine rich domain)
- C3AR1 (complement C3a receptor 1)
- ABHD14A (abhydrolase domain containing 14A)
- DCX (doublecortin)
- CSGALNACT1 (chondroitin sulfate N-acetylgalactosaminyltransferase 1)
- DHDDS (dehydrodolichyl diphosphate synthase subunit)
- TRIM36 (tripartite motif containing 36)
- EPHA3 (EPH receptor A3)
- ATP1A2 (ATPase Na+/K+ transporting subunit alpha 2)
- DRAP1 (DR1 associated protein 1)
- BHLHE41 (basic helix-loop-helix family member e41)
- SPA17 (sperm autoantigenic protein 17)
- MAN2B2 (mannosidase alpha class 2B member 2)
- IFI44L (interferon induced protein 44 like)
- MYC (MYC proto-oncogene, bHLH transcription factor)
- ADORA3 (adenosine A3 receptor)
- SERF1A (small EDRK-rich factor 1A)
- NXPE3 (neurexophilin and PC-esterase domain family member 3)
- KIF21B (kinesin family member 21B)
- SCG3 (secretogranin III)
- RAB5IF (RAB5 interacting factor)
- PINLYP (phospholipase A2 inhibitor and LY6/PLAUR domain containing)
- CRLF3 (cytokine receptor like factor 3)

Decreased expression (45):
- DNAJA3 (DnaJ heat shock protein family (Hsp40) member A3)
- CASP7 (caspase 7)
- DNM1L (dynamin 1L)
- ADI1 (acireductone dioxygenase 1)
- CDC20 (cell division cycle 20)
- ARID5B (AT-rich interaction domain 5B)
- ST6GALNAC2 (ST6 N-acetylgalactosaminide alpha-2,6-sialyltransferase 2)
- GNAS (GNAS complex locus)
- ELOVL6 (ELOVL fatty acid elongase 6)
- ATP6V1D (ATPase H+ transporting V1 subunit D)
- GNA11 (G protein subunit alpha 11)
- MYL9 (myosin light chain 9)
- TLCD3A (TLC domain containing 3A)
- PTK7 (protein tyrosine kinase 7 (inactive))
- NFKBIE (NFKB inhibitor epsilon)
- ROGDI (rogdi atypical leucine zipper)
- KRT8 (keratin 8)
- CASP8AP2 (caspase 8 associated protein 2)
- TSPYL2 (TSPY like 2)
- PLCG2 (phospholipase C gamma 2)
- MSL1 (MSL complex subunit 1)
- MSH6 (mutS homolog 6)
- FSTL1 (follistatin like 1)
- GALT (galactose-1-phosphate uridylyltransferase)
- FNBP4 (formin binding protein 4)
- CA2 (carbonic anhydrase 2)
- ZNF500 (zinc finger protein 500)
- DDX42 (DEAD-box helicase 42)
- P3H1 (prolyl 3-hydroxylase 1)
- PRPF39 (pre-mRNA processing factor 39)
- ATP6V0A4 (ATPase H+ transporting V0 subunit a4)
- NKX3-2 (NK3 homeobox 2)
- FNDC3B (fibronectin type III domain containing 3B)
- TCF7L1 (transcription factor 7 like 1)
- HSD17B2 (hydroxysteroid 17-beta dehydrogenase 2)
- RBBP7 (RB binding protein 7, chromatin remodeling factor)
- MCOLN3 (mucolipin TRP cation channel 3)
- ANXA8L1 (annexin A8 like 1)
- WDR70 (WD repeat domain 70)
- AZGP1 (alpha-2-glycoprotein 1, zinc-binding)
- MBOAT2 (membrane bound glycerophospholipid O-acyltransferase 2)
- PCK1 (phosphoenolpyruvate carboxykinase 1)
- RALA (RAS like proto-oncogene A)
- DNASE1 (deoxyribonuclease 1)
- TCEA2 (transcription elongation factor A2)
